# GSE89636 2 V 0 GLUCAGON MOUSE

Organism: Mus musculus
Source: Enrichr library RummaGEO DrugPerturbations 2025
Set type: genes differentially expressed after treatment with a drug or compound
Resource: https://rummageo.com/

Up-regulated or higher (13):
- Slc25a53 (solute carrier family 25, member 53)
- Ndst4 (N-deacetylase/N-sulfotransferase (heparin glucosaminyl) 4)
- Ifih1 (interferon induced with helicase C domain 1)
- Gcg (glucagon)
- Serpine2 (serine (or cysteine) peptidase inhibitor, clade E, member 2)
- Pdk4 (pyruvate dehydrogenase kinase, isoenzyme 4)
- Sstr2 (somatostatin receptor 2)
- Ankrd66 (ankyrin repeat domain 66)
- Rragb (Ras-related GTP binding B)
- Map3k15 (mitogen-activated protein kinase kinase kinase 15)
- Slc13a2 (solute carrier family 13 (sodium-dependent dicarboxylate transporter), member 2)
- Slc38a5 (solute carrier family 38, member 5)
- Adamts18 (ADAM metallopeptidase with thrombospondin type 1 motif 18)

Study: GSE89636
